Silenced gene: CLTB
Species: Homo sapiens
Database: CM4AI KOLF21J CRISPRi Gene Perturbation Atlas, Harmonizome

Up-regulated genes (209):
ABCA10, ABCA13, ADGB, ALPL, ANK2, ARHGDIB, ARL5C, ART4, ASGR2, ASIP, BCAR3, BCL2A1, BDKRB1, BSND, BSX, C15orf61, C19orf67, CAMK2A, CAPN9, CAPRIN1, CASQ2, CCNB3, CD160, CD1C, CD2,
CHRNB4, CLCA2, CNBD2, COL9A2, CPSF4L, CRX, CTRB1, CTXN2, CXorf65, CYP27B1, CYP7A1, DFFA, DIPK1C, DNAJC6, DNMBP, DRP2, EBI3, EDN2, EFHB, EFNA5, EIF4E1B, ELOVL3, EPCIP, ERP27, ERVFRD-1,
EXOC3L4, EXTL3, FAM13B, FBXL2, FBXO39, FCN3, FOXC1, FOXP4, FXYD3, GALNT18, GALNT5, GALNT7, GIGYF2, GJB3, GLOD5, GNRHR, GSTM2, GUCA1C, GUCY1A1, GUCY2F, HAO2, HHATL, HMX1, HPGDS, HTR2A,
HTR3B, IL15RA, IL21R, IL40, INSRR, IRAG2, ITGB2, IYD, KCNA2, KCNA5, KHDC3L, KRT15, KRT3, KTI12, LCN12, LDHC, LRIT3, LRRC71, LRRN4CL, LY6K, LY6L, MAGEB17, MAGEB2, MCHR2, MEIG1,
MESD, MEX3B, MID1IP1, MINDY4B, MKRN2OS, MMP10, MORC1, MROH5, MUC22, MUC5B, MYBPHL, NAA11, NAA15, NEU4, NKX6-1, NLRP14, NPIPB8, NRROS, NUPR1, NUTM2A, NUTM2D, NXNL1, NYX, OR51M1, OR6B1,
OR9A4, OTOP2, P2RX2, P2RX6, PCDHGA12, PCDHGA4, PDCD1LG2, PLD4, PLPP4, PNLDC1, PNMA5, PNMA6F, PRB4, PRICKLE4, PROB1, PRR20G, PRRX1, PSG1, RIIAD1, RNF128, ROM1, RTP4, S100G, SAA4, SBNO1,
SCG2, SEC14L3, SEC24C, SEC61G, SERINC5, SERPINA6, SH3GL2, SH3TC1, SIM2, SLC10A3, SLC17A8, SLC23A3, SLC26A4, SLC4A1, SLC6A12, SLC6A17, SLC9A3, SLC9C2, SLTM, SMIM31, SNCAIP, SOAT2, SP140, SPACA5, SPATA25,
SPO11, SPP1, SPTB, STPG3, SUN3, TAGAP, TAS2R13, TAS2R43, TAS2R46, TBC1D32, TBX20, TCN1, TDRD5, TDRD6, TEX101, THEMIS, TLR1, TMCO1, TMEM167B, TMEM191B, TNFSF15, TPSD1, TRIM74, TSKS, VSX2,
WEE1, ZC2HC1B, ZIC4, ZNF467, ZNF492, ZNF516, ZNF726, ZNF98, ZNHIT6
